# CPC014 HT29 6H-h7270-10.0

Organism: Homo sapiens
Source: Enrichr library LINCS L1000 Chem Pert
Set type: genes differentially expressed after treatment with a drug or compound
Resource: https://clue.io/

Up-regulated or higher (68):
ACKR4 ACOX1 AIRIM AKAP1 AKAP10 ALDH1A3 ALDH7A1 ANKRA2 APAF1 APOE ARHGAP35 ART3 ATP6V0A1 ATXN2L BFSP2 BIRC2 BNIP3 C11orf71 C1QL1 C9ORF38 CA5BP1 CA6 CAPN9 CCDC144A CCDC59
CCNA1 CD3E CDK13 CDKL3 CDKN2A CEP72 CLEC16A COL18A1 CPN2 CRH CRISP1 CXCR5 DHRS12 DNAH3 DST ETV2 FAM182B FBXO24 GADD45A GALR2 GHR GNAS GP2 GTF2H3 H2AX
IKBKB ITFG1 KIT KYAT3 MAP3K4 MCOLN1 MELK NPY PLS1 POGLUT2 PRCP PROS1 REX1BD SDHAF3 SLC35F6 STK10 TRIM2 ZNF451

Down-regulated or lower (69):
- ACTR2 (actin related protein 2)
- ADM (adrenomedullin)
- AKAP13 (A-kinase anchoring protein 13)
- AKR7A3 (aldo-keto reductase family 7 member A3)
- ALX3 (ALX homeobox 3)
- ARID4B (AT-rich interaction domain 4B)
- ASGR1 (asialoglycoprotein receptor 1)
- ATP2C1 (ATPase secretory pathway Ca2+ transporting 1)
- BAHCC1 (BAH domain and coiled-coil containing 1)
- BCR (BCR activator of RhoGEF and GTPase)
- C2CD2 (C2 calcium dependent domain containing 2)
- CADM4 (cell adhesion molecule 4)
- CBS (cystathionine beta-synthase)
- CCNH (cyclin H)
- CD209 (CD209 molecule)
- CD244 (CD244 molecule)
- CD6 (CD6 molecule)
- CDK5RAP3 (CDK5 regulatory subunit associated protein 3)
- CDX1 (caudal type homeobox 1)
- CEP57 (centrosomal protein 57)
- CLN5 (CLN5 lysosomal BMP synthase)
- COL6A1 (collagen type VI alpha 1 chain)
- CROCC (ciliary rootlet coiled-coil, rootletin)
- CRYZ (crystallin zeta)
- CSPG5 (chondroitin sulfate proteoglycan 5)
- CTRB2 (chymotrypsinogen B2)
- CTTN (cortactin)
- CYP2A7P1 (cytochrome P450 family 2 subfamily A member 7 pseudogene 1)
- DMAC2L (distal membrane arm assembly component 2 like)
- DMP1 (dentin matrix acidic phosphoprotein 1)
- EXOSC4 (exosome component 4)
- FAM171A1 (family with sequence similarity 171 member A1)
- FBXO28 (F-box protein 28)
- FGA (fibrinogen alpha chain)
- FGFR2 (fibroblast growth factor receptor 2)
- FHL1 (four and a half LIM domains 1)
- FHL2 (four and a half LIM domains 2)
- GAP43 (growth associated protein 43)
- GDI2 (GDP dissociation inhibitor 2)
- GFPT1 (glutamine--fructose-6-phosphate transaminase 1)
- GHITM (growth hormone inducible transmembrane protein)
- GNPDA1 (glucosamine-6-phosphate deaminase 1)
- GTF2H5 (general transcription factor IIH subunit 5)
- GUF1 (GTP binding elongation factor GUF1)
- HFE (homeostatic iron regulator)
- HSD17B11 (hydroxysteroid 17-beta dehydrogenase 11)
- IFNA2 (interferon alpha 2)
- JMJD6 (jumonji domain containing 6, arginine demethylase and lysine hydroxylase)
- KHDC4 (KH domain containing 4, pre-mRNA splicing factor)
- KNG1 (kininogen 1)
- LIPA (lipase A, lysosomal acid type)
- METRN (meteorin, glial cell differentiation regulator)
- MNAT1 (MNAT1 component of CDK activating kinase)
- MTCL1 (microtubule crosslinking factor 1)
- NIPSNAP1 (nipsnap homolog 1)
- NOC2L (NOC2 like nucleolar associated transcriptional repressor)
- NOS3 (nitric oxide synthase 3)
- NRP2 (neuropilin 2)
- PCM1 (pericentriolar material 1)
- PRDX6 (peroxiredoxin 6)
- PRR15L (proline rich 15 like)
- RFX5 (regulatory factor X5)
- SH3BP5 (SH3 domain binding protein 5)
- SMNDC1 (survival motor neuron domain containing 1)
- STAT5B (signal transducer and activator of transcription 5B)
- TCERG1 (transcription elongation regulator 1)
- TUBB6 (tubulin beta 6 class V)
- VCAN (versican)
- VPS72 (vacuolar protein sorting 72 homolog)
